MGS372 Human aged mixed TA TP EDL tibial muscular dystrophy v healthy GSE42806
Homo sapiens, Enrichr library SysMyo Muscle Gene Sets

Study: GSE42806
Set type: genes differentially expressed in disease samples or models against controls
Resource: http://sys-myo.rhcloud.com/

Down-regulated or lower (55):
- ADCYAP1R1 (ADCYAP receptor type I)
- ALG14 (ALG14 UDP-N-acetylglucosaminyltransferase subunit)
- ARHGAP24 (Rho GTPase activating protein 24)
- ATP6AP1 (ATPase H+ transporting accessory protein 1)
- CABP4 (calcium binding protein 4)
- CCDC70 (coiled-coil domain containing 70)
- CCN3 (cellular communication network factor 3)
- CDK5 (cyclin dependent kinase 5)
- CILP (cartilage intermediate layer protein)
- CINP (cyclin dependent kinase 2 interacting protein)
- CPA4 (carboxypeptidase A4)
- CTA-246H3.12
- CTDSPL (CTD small phosphatase like)
- DYNC1I1 (dynein cytoplasmic 1 intermediate chain 1)
- ELOCP3 (elongin C pseudogene 3)
- ENTPD6 (ectonucleoside triphosphate diphosphohydrolase 6)
- ERVK3-1 (endogenous retrovirus group K3 member 1)
- FAP (fibroblast activation protein alpha)
- GAB2 (GRB2 associated binding protein 2)
- HEY1 (hes related family bHLH transcription factor with YRPW motif 1)
- HSD17B8 (hydroxysteroid 17-beta dehydrogenase 8)
- HTRA1 (HtrA serine peptidase 1)
- ICMT (isoprenylcysteine carboxyl methyltransferase)
- KRT10-AS1 (KRT10 antisense RNA 1)
- LURAP1L (leucine rich adaptor protein 1 like)
- MICB (MHC class I polypeptide-related sequence B)
- MUL1 (mitochondrial E3 ubiquitin protein ligase 1)
- NUP50-DT (NUP50 divergent transcript)
- PCAT6 (prostate cancer associated transcript 6)
- PEX7 (peroxisomal biogenesis factor 7)
- PIK3AP1 (phosphoinositide-3-kinase adaptor protein 1)
- PLBD1 (phospholipase B domain containing 1)
- PLXDC1 (plexin domain containing 1)
- PSAPL1 (prosaposin like 1)
- PTGS1 (prostaglandin-endoperoxide synthase 1)
- PYY (peptide YY)
- RASSF2 (Ras association domain family member 2)
- RHOG (ras homolog family member G)
- RP11-63B19.1
- RP11-672L10.6
- RP13-379O24.2
- RP5-1157M23.2
- SCAMP3 (secretory carrier membrane protein 3)
- SFRP4 (secreted frizzled related protein 4)
- SLC1A7 (solute carrier family 1 member 7)
- SLC25A14 (solute carrier family 25 member 14)
- SLC33A2 (solute carrier family 33 member 2)
- SLC7A7 (solute carrier family 7 member 7)
- SPMAP2 (sperm microtubule associated protein 2)
- TNNI3 (troponin I3, cardiac type)
- TUSC1 (tumor suppressor candidate 1)
- WNT11 (Wnt family member 11)
- ZNF22-AS1 (ZNF22 antisense RNA 1)
- ZNF280B (zinc finger protein 280B)
- ZSCAN5A (zinc finger and SCAN domain containing 5A)
